# CRCGN011_HEPG2_24H:N12

Organism: Homo sapiens
Source: Harmonizome dataset Carcinogenome Chemical Perturbation Carcinogenicity Signatures
Set type: small molecule perturbation
Association: gene-small molecule perturbation associations by differential expression of gene following small molecule perturbation
Measurement: gene expression by L1000 assay

roxarsone 1.24 um perturbation at 24 h in HEPG2 (Carcinogenome)

Increased expression (33):
- PNKP (polynucleotide kinase 3'-phosphatase)
- PPARG (peroxisome proliferator activated receptor gamma)
- STK10 (serine/threonine kinase 10)
- UBQLN2 (ubiquilin 2)
- NUDT9 (nudix hydrolase 9)
- MAMLD1 (mastermind like domain containing 1)
- ABCC5 (ATP binding cassette subfamily C member 5)
- NOTCH1 (notch receptor 1)
- KCNK1 (potassium two pore domain channel subfamily K member 1)
- PRKCH (protein kinase C eta)
- GPATCH8 (G-patch domain containing 8)
- KLHL9 (kelch like family member 9)
- ZNF26 (zinc finger protein 26)
- PRR15L (proline rich 15 like)
- CCNA1 (cyclin A1)
- PTPRM (protein tyrosine phosphatase receptor type M)
- TIMM22 (translocase of inner mitochondrial membrane 22)
- ZNF589 (zinc finger protein 589)
- ADH5 (alcohol dehydrogenase 5 (class III), chi polypeptide)
- TMEM242 (transmembrane protein 242)
- PPA2 (inorganic pyrophosphatase 2)
- CD40 (CD40 molecule)
- HSPA1A (heat shock protein family A (Hsp70) member 1A)
- ANKLE2 (ankyrin repeat and LEM domain containing 2)
- NUP37 (nucleoporin 37)
- UPK1B (uroplakin 1B)
- TCIM (transcriptional and immune response regulator)
- EIF2B1 (eukaryotic translation initiation factor 2B subunit alpha)
- LBHD1 (LBH domain containing 1)
- FASTKD5 (FASTK mitochondrial RNA regulator 5)
- IFT52 (intraflagellar transport 52)
- TIMM17B (translocase of inner mitochondrial membrane 17B)
- MMADHC (metabolism of cobalamin associated D)

Decreased expression (28):
SLC7A5, ABL1, NT5DC2, CDKN1B, CASP7, CD320, ST6GALNAC2, PPP2R5E, OXA1L, HMGCS1, DSG2, HIF1A, ATP6V1D, LSM5, PRPF4, CPSF4, PCK2, CCDC28A, PRSS22, GRAMD4, CD44, DGCR2, DHRS7, SLC31A2, MAP4K4,
CDKN2D, SAMD9, RAB36
